Organism: Homo sapiens
Source: Harmonizome dataset Tahoe Therapeutics Tahoe 100M Perturbation Atlas
Set type: drug perturbation
Association: gene-drug perturbation associations by differential expression of gene following drug perturbation
Measurement: gene expression by RNA-seq

Increased expression (100):
- MYH14 (myosin heavy chain 14)
- FTH1 (ferritin heavy chain 1)
- SNTB1 (syntrophin beta 1)
- CD55 (CD55 molecule (Cromer blood group))
- FRY (FRY microtubule binding protein)
- NDRG1 (N-myc downstream regulated 1)
- SLC45A4 (solute carrier family 45 member 4)
- CYP3A5 (cytochrome P450 family 3 subfamily A member 5)
- SRRM2 (serine/arginine repetitive matrix 2)
- ACTG1 (actin gamma 1)
- LAMA4 (laminin subunit alpha 4)
- SERPINA1 (serpin family A member 1)
- SLC12A2 (solute carrier family 12 member 2)
- LOC112694756 (uncharaterized LOC112694756)
- NAALADL2 (N-acetylated alpha-linked acidic dipeptidase like 2)
- KRT20 (keratin 20)
- ST3GAL1 (ST3 beta-galactoside alpha-2,3-sialyltransferase 1)
- MMP7 (matrix metallopeptidase 7)
- ATP1B1 (ATPase Na+/K+ transporting subunit beta 1)
- LOC102724023 (glutamine amidotransferase class 1 domain containing 3B)
- EGR1 (early growth response 1)
- MUC5AC (mucin 5AC, oligomeric mucus/gel-forming)
- MAML3 (mastermind like transcriptional coactivator 3)
- GNPDA1 (glucosamine-6-phosphate deaminase 1)
- PAPSS2 (3'-phosphoadenosine 5'-phosphosulfate synthase 2)
- GCNT3 (glucosaminyl (N-acetyl) transferase 3, mucin type)
- DIAPH2 (diaphanous related formin 2)
- RAD51B (RAD51 paralog B)
- RNF213 (ring finger protein 213)
- TMEM45B (transmembrane protein 45B)
- CEACAM1 (CEA cell adhesion molecule 1)
- LPP (LIM domain containing preferred translocation partner in lipoma)
- NIBAN2 (niban apoptosis regulator 2)
- PRKN (parkin RBR E3 ubiquitin protein ligase)
- PITPNC1 (phosphatidylinositol transfer protein cytoplasmic 1)
- KLF13 (KLF transcription factor 13)
- LAMB3 (laminin subunit beta 3)
- ID1 (inhibitor of DNA binding 1)
- TNS1 (tensin 1)
- LAMA5 (laminin subunit alpha 5)
- HKDC1 (hexokinase domain containing 1)
- LRP8 (LDL receptor related protein 8)
- PLEC (plectin)
- PRR5L (proline rich 5 like)
- TMC5 (transmembrane channel like 5)
- RPL35A (ribosomal protein L35a)
- HMGA2 (high mobility group AT-hook 2)
- POF1B (POF1B actin binding protein)
- ZMIZ1 (zinc finger MIZ-type containing 1)
- MAML2 (mastermind like transcriptional coactivator 2)
- PCED1B (PC-esterase domain containing 1B)
- KLK10 (kallikrein related peptidase 10)
- CAPN8 (calpain 8)
- EIF4H (eukaryotic translation initiation factor 4H)
- SOX4 (SRY-box transcription factor 4)
- TNS4 (tensin 4)
- MKNK2 (MAPK interacting serine/threonine kinase 2)
- PLOD2 (procollagen-lysine,2-oxoglutarate 5-dioxygenase 2)
- BACE2 (beta-secretase 2)
- ARHGAP23 (Rho GTPase activating protein 23)
- ABCC3 (ATP binding cassette subfamily C member 3)
- SEMA4B (semaphorin 4B)
- MGLL (monoglyceride lipase)
- WWOX (WW domain containing oxidoreductase)
- VEGFA (vascular endothelial growth factor A)
- KLF10 (KLF transcription factor 10)
- PTPRH (protein tyrosine phosphatase receptor type H)
- PYGB (glycogen phosphorylase B)
- MCL1 (MCL1 apoptosis regulator, BCL2 family member)
- SULF2 (sulfatase 2)
- TRIB1 (tribbles pseudokinase 1)
- ZHX2 (zinc fingers and homeoboxes 2)
- GNGT1 (G protein subunit gamma transducin 1)
- HLA-C (major histocompatibility complex, class I, C)
- CFAP44 (cilia and flagella associated protein 44)
- KRT19 (keratin 19)
- SYNE2 (spectrin repeat containing nuclear envelope protein 2)
- NPSR1 (neuropeptide S receptor 1)
- TP53I11 (tumor protein p53 inducible protein 11)
- EXOC4 (exocyst complex component 4)
- EPS8L1 (EPS8 signaling adaptor L1)
- MYEOV (myeloma overexpressed)
- KLF3 (KLF transcription factor 3)
- LCN2 (lipocalin 2)
- CA12 (carbonic anhydrase 12)
- EGFR (epidermal growth factor receptor)
- CUX1 (cut like homeobox 1)
- TSC22D1 (TSC22 domain family member 1)
- SACK1E (scaffolding CK1 anchoring protein E)
- ARAP1 (ArfGAP with RhoGAP domain, ankyrin repeat and PH domain 1)
- CEACAM5 (CEA cell adhesion molecule 5)
- GTPBP2 (GTP binding protein 2)
- RPS3 (ribosomal protein S3)
- PLEKHA6 (pleckstrin homology domain containing A6)
- ITGA1 (integrin subunit alpha 1)
- APOL1 (apolipoprotein L1)
- AGRN (agrin)
- WNT2B (Wnt family member 2B)
- EPB41L1 (erythrocyte membrane protein band 4.1 like 1)
- ASS1 (argininosuccinate synthase 1)

Decreased expression (100):
HSP90B1, TXNRD1, GAPDH, EXT1, RPS6, PABPC1, PTMA, GOLGA4, FTL, JMJD1C, RBM39, KMT2C, LMO7, GARS1, HSPA5, TJP1, RAD21, PDIA3, DNAJC3, PTK2, EZR, NAMPT, ANKRD12, PIK3C2A, NPM1,
SBF2, SLC7A11, OGA, EIF4G2, EPS8, MBNL2, CTNND1, CANX, ARHGEF12, USP34, HNRNPA2B1, MBNL1, DSCAM, TAF1D, RPS2, PAN3, RPS19, TOP1, COG5, SPTBN1, ZNF292, CLTC, NF1, GSK3B, RPS5,
SUCO, HSP90AB1, KDM3A, HELZ, KDM6A, MORF4L2, ZMYM2, TES, P4HB, RPL28, RPLP2, RPLP1, RPS11, SPAG9, TSC22D2, GFPT1, BIRC6, UBR5, PPP6R3, AKAP13, RPL21, CD2AP, ANKHD1, CCNL1, MAP3K2,
ARID4B, GCLC, ASNS, COPB1, USP3, PDS5B, PUM2, TRA2A, GPRC5A, RICTOR, RHEB, POTEF, RB1CC1, IPO7, EIF1, ADARB1, ZFAND3, RPS21, LDHA, YWHAZ, THOC2, UBE2D3, VMP1, MKI67, LCORL

Set: Elagolix sodium_HT-29
Elagolix sodium perturbation in HT-29 cell line (Tahoe Therapeutics)
